Organism: Homo sapiens
Source: CM4AI KOLF21J CRISPRi Gene Perturbation Atlas, Harmonizome

Up-regulated genes (243):
ABCA10 ABRA ACTR3C ADGB ADGRE1 AKR7L AMER3 AMIGO1 ANAPC1 ANGPTL5 ANKRD2 AOC3 APOL6 ASPH ATP10B ATP6V0E1 AXDND1 B3GNT8 BMP8B BRINP2 BTG2 C11orf71 C11orf91 C15orf62 C17orf58
C19orf73 C1orf202 C1QTNF3 C5AR1 CABP7 CAGE1 CALHM5 CAMK2B CD8A CDH22 CES4A CHAC1 CHIT1 CHRNB3 CLDN2 CLEC2L COLEC10 COQ5 CRIP1 CRTC1 CRYBA4 CSF1R CTXND2 CXCL1 CXCL2
CXCR4 CYP3A7 DCAF4 DDTL DDX4 DNA2 DNAI7 DND1 DNM1L DNTT DUOXA1 EFCAB3 FAM228A FAM86B2 FBXO39 FCRL5 FCRLB FFAR4 FLACC1 FOXR1 FRK G6PC2 GABRA6 GALR3 GBP3
GDNF GET4 GNG4 GOLGA8M GPR149 GPR179 GPR20 GZMM H4C15 HAMP HEMGN HES7 HIPK4 HLA-DMA HNRNPC ICAM4 IER2 IRF1 IRF8 IRX5 IZUMO1 JAML KCTD19 KIAA0513 KLHL33
KPNA3 LCN15 LCT LHX2 LOC124904542 LTBP3 LYPD5 LYVE1 MAL2 MB MPIG6B MRPL50 MRPL52 MRPS18A MT1X MUSTN1 N4BP1 NAPSA NCCRP1 NECAB3 NIPAL4 NME8 NOTO NPIPB15 NR2C1
NUPR1 OAS1 OPRK1 OR10A2 OR2AG1 OR4D1 PAX8 PBRM1 PCDH12 PCDHA2 PDCD1 PDCD1LG2 PDHB PDHX PENK PHKA1 PIK3R5 PKHD1L1 PLIN1 PLIN2 PLPP6 PNLIPRP2 POLDIP2 PPP1R27 PPP1R3C
PRDM8 PROC PRPF3 PSD2 PSKH2 PSMD13 PTGR3 PTH1R RAB18 RAB30 RAX2 RERGL RFC3 RNF10 RNF213 RPL36 RPL36A RPS17 RSAD2 RSPH4A S100B SALL1 SAXO5 SCN7A SCNN1D
SERBP1 SFTPD SGCG SGMS1 SH3TC1 SHISA8 SLC10A6 SLC17A3 SLC25A45 SLC25A52 SLC26A4 SLC31A2 SLC45A2 SLC7A4 SLC7A5 SLC9A2 SMIM17 SNRNP40 SOX15 SP100 SPACA5 SPAG6 SPDYE9 SPINK4 SPMIP8
SPRN SPSB2 STARD6 STEAP2 SUSD2 TAF9B TAFA3 TAPBPL TBXT TEX48 TEX53 THBS4 TIE1 TLE6 TMC8 TMEM129 TMEM151A TMEM191C TMEM88 TMPRSS6 TNFAIP3 TOMM20L TRIM74 TRPC5OS TRPC7
TSGA10IP TSNARE1 TTK TTLL2 UBTD2 UCP3 USP42 VIT VKORC1L1 VRK2 XPNPEP2 ZBTB33 ZEB2 ZIC4 ZNF417 ZNF541 ZNF575 ZSCAN10

Silenced gene: HSD3B7
